Gene list: CPC006 PC3 6H-bjm-ctd2-9-10.0
Species: Homo sapiens
Database: Enrichr library LINCS L1000 Chem Pert
Set type: genes differentially expressed after treatment with a drug or compound
Resource: https://clue.io/

Up-regulated or higher (106):
- CA14 (carbonic anhydrase 14)
- GBE1 (1,4-alpha-glucan branching enzyme 1)
- EMILIN1 (elastin microfibril interfacer 1)
- IDUA (alpha-L-iduronidase)
- APOE (apolipoprotein E)
- TM4SF1 (transmembrane 4 L six family member 1)
- NOS3 (nitric oxide synthase 3)
- PHKB (phosphorylase kinase regulatory subunit beta)
- FBXL12 (F-box and leucine rich repeat protein 12)
- ESR1 (estrogen receptor 1)
- FOXRED2 (FAD dependent oxidoreductase domain containing 2)
- DOCK9 (dedicator of cytokinesis 9)
- UNC93B1 (unc-93B1 regulator of TLR signaling)
- HSD17B11 (hydroxysteroid 17-beta dehydrogenase 11)
- VWA7 (von Willebrand factor A domain containing 7)
- CD6 (CD6 molecule)
- CLDN7 (claudin 7)
- NPEPL1 (aminopeptidase like 1)
- PMP22 (peripheral myelin protein 22)
- TAF4 (TATA-box binding protein associated factor 4)
- COPZ2 (coat protein complex I subunit zeta 2)
- PNLIPRP2 (pancreatic lipase related protein 2 (gene/pseudogene))
- CBLL1 (Cbl proto-oncogene like 1)
- EID1 (EP300 interacting inhibitor of differentiation 1)
- CAPN10 (calpain 10)
- ST3GAL6 (ST3 beta-galactoside alpha-2,3-sialyltransferase 6)
- IPO9 (importin 9)
- CPD (carboxypeptidase D)
- ARID5B (AT-rich interaction domain 5B)
- CLEC4A (C-type lectin domain family 4 member A)
- REEP4 (receptor accessory protein 4)
- ENTREP3 (endosomal transmembrane epsin interactor 3)
- TMEM97 (transmembrane protein 97)
- XRCC4 (X-ray repair cross complementing 4)
- DICER1 (dicer 1, ribonuclease III)
- NR2F6 (nuclear receptor subfamily 2 group F member 6)
- RTN3 (reticulon 3)
- RAD51C (RAD51 paralog C)
- LRPAP1 (LDL receptor related protein associated protein 1)
- ERG (ETS transcription factor ERG)
- ERLIN1 (ER lipid raft associated 1)
- C2CD5 (C2 calcium dependent domain containing 5)
- ADCY2 (adenylate cyclase 2)
- CFH (complement factor H)
- AK2 (adenylate kinase 2)
- IL27RA (interleukin 27 receptor subunit alpha)
- MAIP1 (matrix AAA peptidase interacting protein 1)
- DGAT1 (diacylglycerol O-acyltransferase 1)
- DDX28 (DEAD-box helicase 28)
- CLCNKB (chloride voltage-gated channel Kb)
- EPOR (erythropoietin receptor)
- ADCYAP1 (adenylate cyclase activating polypeptide 1)
- CASP1 (caspase 1)
- DNAI2 (dynein axonemal intermediate chain 2)
- ATP1A1 (ATPase Na+/K+ transporting subunit alpha 1)
- DNAH6 (dynein axonemal heavy chain 6)
- ITGB3 (integrin subunit beta 3)
- CTBP2 (C-terminal binding protein 2)
- WSB2 (WD repeat and SOCS box containing 2)
- C5 (complement C5)
- AP2S1 (adaptor related protein complex 2 subunit sigma 1)
- CCL25 (C-C motif chemokine ligand 25)
- AGO2 (argonaute RISC catalytic component 2)
- ATXN10 (ataxin 10)
- MTERF4 (mitochondrial transcription termination factor 4)
- BCR (BCR activator of RhoGEF and GTPase)
- MELK (maternal embryonic leucine zipper kinase)
- MNAT1 (MNAT1 component of CDK activating kinase)
- NR4A1 (nuclear receptor subfamily 4 group A member 1)
- NRL (neural retina leucine zipper)
- HLA-C (major histocompatibility complex, class I, C)
- PMPCA (peptidase, mitochondrial processing subunit alpha)
- EZH1 (enhancer of zeste 1 polycomb repressive complex 2 subunit)
- UBE2C (ubiquitin conjugating enzyme E2 C)
- EPS8 (EGFR pathway substrate 8, signaling adaptor)
- IGF2BP2 (insulin like growth factor 2 mRNA binding protein 2)
- SLC27A3 (solute carrier family 27 member 3)
- ASRGL1 (asparaginase and isoaspartyl peptidase 1)
- DTNA (dystrobrevin alpha)
- ATF2 (activating transcription factor 2)
- ADH5 (alcohol dehydrogenase 5 (class III), chi polypeptide)
- SYK (spleen associated tyrosine kinase)
- HAVCR1 (hepatitis A virus cellular receptor 1)
- WNT7A (Wnt family member 7A)
- AP3S2 (adaptor related protein complex 3 subunit sigma 2)
- ANP32A (acidic nuclear phosphoprotein 32 family member A)
- CAT (catalase)
- CDH3 (cadherin 3)
- CDC45 (cell division cycle 45)
- AZGP1P1 (AZGP1 pseudogene 1)
- EMC7 (ER membrane protein complex subunit 7)
- AKR1C3 (aldo-keto reductase family 1 member C3)
- ATP2B1 (ATPase plasma membrane Ca2+ transporting 1)
- NUDT21 (nudix hydrolase 21)
- SOX11 (SRY-box transcription factor 11)
- AQP1 (aquaporin 1 (Colton blood group))
- HUNK (hormonally up-regulated Neu-associated kinase)
- GRIK1 (glutamate ionotropic receptor kainate type subunit 1)
- PLEKHH3 (pleckstrin homology, MyTH4 and FERM domain containing H3)
- JPT2 (Jupiter microtubule associated homolog 2)
- NPBWR2 (neuropeptides B and W receptor 2)
- MOCS2 (molybdenum cofactor synthesis 2)
- RPA1 (replication protein A1)
- CYP51A1 (cytochrome P450 family 51 subfamily A member 1)
- CEP76 (centrosomal protein 76)
- ARHGAP28 (Rho GTPase activating protein 28)

Down-regulated or lower (63):
AADAC, AAK1, ADCY2, AMDHD2, ANAPC5, ANKRD12, API5, ART4, ATF4, ATP5MJ, ATXN7L1, BTF3, CALD1, CAPNS1, CAPRIN1, CASKIN2, CD81, CD86, CDC16, CDKL5, CHN2, CIZ1, CLN3, CLTA, CNIH1,
COL5A1, COPB2, CROCCP3, DAXX, DDX3X, DHRS2, DNTTIP2, DTX2, EGFR, EYA2, FGFR2, FLJ20712, FOXG1, GABRR2, GFPT1, GJB5, GPATCH3, H1-1, HNRNPH2, HPCAL4, HROB, IFRD1, LINC01565, LSR, MAPKAPK2,
MYO10, NPRL2, OXCT1, QTGAL, RPN1, RUVBL1, SKIC2, TFDP1, WASF3, ZSCAN12, ZSCAN16, ZYX, ZZEF1
